Organism: Homo sapiens
Source: Harmonizome dataset LINCS L1000 CMAP CRISPR Knockout Consensus Signatures
Set type: gene perturbation
Association: gene-gene associations by differential expression of gene A following perturbation of gene B
Measurement: gene expression by L1000 assay

Increased expression (250):
IFI6 TRIB2 IFITM1 NVL DLK1 DEGS1 MDK HMGCS1 SLC25A13 QPCT CRISPLD2 CXCL14 OLFM4 HOMER2 PACSIN2 NID2 RNF167 TBX3 ARID4A CNPY3 AOC1 SERPINA1 NEFH MLPH PDZK1IP1
PRUNE2 CFB HSPA2 CHN2 SLC47A1 PLAAT4 NBL1 CAPN3 SERPINE2 SPON2 XIC ZFP36L1 NELL2 COL16A1 QPRT WARS1 RCAN1 SLC7A8 BIN1 LGR5 CX3CR1 PPP1R13B NFKBIE KCNJ16 P3H2
AMDHD2 KLRK1 LGALS3BP LGALS1 SLC7A5 PSMB9 VEGFA PLBD1 ISG15 MMP7 LY6E KLK3 PNMA2 IRF7 EFHD2 TTC38 NSG1 AQP3 ASS1 PLAT GMPR KLF2 SMAD3 IFIT1 ECM1
IGFBP4 TIMM22 LAMP5 MYBPC2 MX1 MAD1L1 CD81 PBLD BPHL SLC44A4 ADGRG1 ENO3 LIPG FST NUSAP1 ARSL ZCCHC24 ODC1 CHP1 PPM1H IL17RB PRR7 NSMF PDLIM4 AEBP1
FKBP9 PLAAT3 PAK1 IFITM2 FOS PARP12 LCN2 ICAM2 RNF19B EPHA4 TAPBP SPRY4 CKM PRAME GARS1 RGS4 MAP9 MMP11 IFITM3 GREB1 PRKCZ HERC6 LGALS3 ISYNA1 ACP3
SIDT2 CD320 TFPI2 MICAL1 ANXA6 NELFB MAZ TUBB4B BCAT2 NPC2 GUSB PEG10 MARCKSL1 EML3 NPTX2 NOSIP PYCARD TPD52L2 PARP8 LEF1 ACSM3 RASGRP2 CLDN3 SKIC2 KLK2
KCNE4 BRD2 CHMP4A PLEKHA5 TUBB2B NENF PCCA SLCO4C1 NECAB3 NKX3-1 DENND2B RRBP1 EPHX1 ZGPAT SERPINB6 CDH1 HERC5 SCUBE2 PHGDH TIMM17B THBS4 SCO2 MICU1 PSMB8 HLA-B
LYN PEX6 EIF3B AAMDC HSPA12A CTDSP1 KEAP1 SCAND1 HIP1R RNPS1 PGLS IFI35 ALDH1A2 UPP1 ENC1 GDF15 HAMP CCL5 ALDH8A1 MICAL2 PEG3 SERPINH1 CYBA MTCH1 NEFM
AP2A2 STK10 LRRC17 PLEKHA4 ERP29 MEA1 CLGN PCSK1N ASRGL1 RANGAP1 CRABP1 LAMP1 PPBP IRF9 PPIE DNAJB2 FAM53B PYGB NANS ACTA1 PFKM VTCN1 PTPA MATN2 SORD
SCGB2A1 DPEP1 CYB5R3 ADD3 UAP1L1 OGN COCH MAF SCG5 TSPAN4 PTK7 BCR PDGFD SIGIRR TSPAN8 TUBB2A PEPD CLTB TNNC1 GSTT1 PRR5 GNLY COL9A2 ENTPD6 BBLN

Decreased expression (249):
RGCC CA2 FABP4 SLC31A2 RPS4Y1 RDX VSIG4 CLDND1 TRAM1 CHI3L1 GLUL RAB1A MAGEA3 SRSF1 ASPH AREG COMMD10 SOX11 MDFIC CFD NMD3 ACKR3 ME2 CAV2 PDE4B
EMP1 S100A9 SRP72 EFEMP1 ZMYND11 SERPING1 KYNU CPD ADI1 EXOC5 S100A8 HACD3 YIPF5 VPS72 FZD6 SRGN RSL24D1 MLLT10 B3GNT2 SMAD4 SLC39A6 UBR5 ANOS1 MARCO CLCA4
CEACAM6 KCNN4 CLU CD163 ADH1B CCL14 CANX DAZAP2 HBB PEX2 GDE1 ATG5 CFH ABI1 KRT7 MFAP5 TMEM47 TPM4 CREB3L2 MMP2 CHMP5 CD14 C1QB RNFT1 SDC2
CERS2 MARCHF7 NELL1 FDX1 ARPP19 DLG1 CCNC HOPX CAPN7 UQCRC2 TMOD3 UBXN7 IL18 CD40 TFDP1 NNT AQP4 IFNGR1 CD164 SCP2 ZKSCAN1 GRAMD2B ANKRD46 CGRRF1 LMAN1
FRS2 MAP7 CADM1 GPM6A CRYZL1 SCAMP1 UPK1B CMAHP SLC7A6 CRK GABRE ELL2 ADAMDEC1 SLC1A3 RIDA EMC2 TACC1 CDC50A PHACTR2 SRSF10 EIF1AY MS4A4A ACTA2 TFRC USP34
DCLRE1C DMXL2 ADAM28 MCL1 ARHGAP12 LCP1 COMMD3 ALCAM C1QA DDHD2 MBD2 DDX21 ID3 SKIC8 UBE2E3 KIF14 MRPL42 LY96 CYB5A CPOX ARL1 CSRP3 PSMD10 ANXA3 PRPF18
TSPAN6 UFC1 EDEM3 HSBP1 MAB21L2 GUSBP3 RPRD1A SERP1 PSCA CSTA ITPR1 GIMAP6 RHOA NDUFV2 HSPA4L PKIA CYFIP1 COL15A1 ITM2A MOB4 CCNA2 SMIM8 PJA2 EREG POLR2K
HMGCS2 HPGD TUBGCP4 BCL11A EHHADH ARL5A MREG FZD3 TASOR2 MEIS1 DEFB1 MTUS1 MED6 DLD MYO5C GIMAP4 CD59 RPS6KA2 COX7B RIOX2 MRTFB DLAT FUBP1 RNF14 BAALC
CRLF3 RAB4A MYO1B SH3YL1 IDH3A RANBP9 PDCD6IP TPD52L1 GABPB1 ALDH18A1 MSR1 FGFR2 RGS1 ECHDC1 ZNF277 DCTN4 SEPHS1 RPP38 DRAM1 SCARB2 MGST3 UBE2B HSPD1 CYP27B1 TAF12
ATP5F1C CAV1 FOXD1 MTF2 GET1 ENPP2 ADIPOQ TMEM168 CP SAP30 TMEM14B MFAP4 SDHD TSPAN31 CCN2 ERO1A YAF2 COG5 ABHD17B HP ELANE DENND4C KDM5D PUM2

Set: PCDH17
protocadherin 17. This gene belongs to the protocadherin gene family, a subfamily of the cadherin superfamily. The encoded protein contains six extracellular cadherin domains, a transmembrane domain, and a cytoplasmic tail differing from those of the classical cadherins. The encoded protein may play a role in the establishment and function of specific cell-cell connections in the brain. [provided by RefSeq, Jul 2008] (NCBI Entrez Gene Database, 27253)
Link: https://ncbi.nlm.nih.gov/gene/27253
